# GENES_CORRELATED_WITH_JUN_DEPENDENCY

Organism: Homo sapiens
Source: MSigDB 2026.2.Hs, computational perturbation signatures

Genes correlated with the sensitivity to CRISPR knockdown of gene JUN. The procedure to generate this gene set is as follows: we began by generating a CRISPR sensitivity vector using the negative relative cell viability readouts from the DepMap CRISPR screen (release 25Q3, Broad Institute) for gene JUN. We aligned this dependency data with DepMap global mRNA expression data (CCLE mRNA, release 25Q3), retaining only the 1,106 cell lines present in both datasets. The overlapping samples were randomly partitioned into a Training Set (66%) and a Test Set (34%). Using an information-theoretic association metric, we quantified the association between the CRISPR dependency target and the mRNA expression of every gene in the training set. This process ranked genes based on how closely their expression aligned with the specific gene JUN CRISPR dependency. Subsequently, we performed a gene set optimization procedure. Using varying numbers of the top-ranked genes we constructed candidate gene signatures. We then computed the association of their ssGSEA-derived enrichment scores against the CRISPR target, and identified the gene set size that maximized the association score in the training data. This procedure defined the final genetic perturbation-based gene set for gene JUN. Finally, we validated the gene set against the target in the test set to ensure it exceeded a minimum association threshold (0.20).

Members (60):
ADAMTS12 PDCD1LG2 FBN1 PTGFR EVC ITGA5 TGFB1I1 CCN1 IL6ST COL12A1 LOX HEG1 GPR176 CCN2 PEA15 GNG12 SYDE1 MPP4 INHBA AXL EFEMP2 CAP2 LAYN FAM114A1 CFL2
LOXL2 MARCHF4 AOX1 FLNC GFPT2 FRMD6 VEGFC SERPINE1 CAVIN1 TIMP2 FGF1 BDNF ANTXR1 RAI14 FSTL1 DKK3 CSF1 GPX8 ABI3BP PRR16 NNMT SLC39A13 NGF ADAM12 MSANTD3
RUSC2 DENND2B COL8A1 PLK2 CALD1 CCDC80 TCEAL3 AFAP1 COL6A2 ARMCX1
